# BD-80-SK69_1uM

Organism: Homo sapiens
Source: Harmonizome dataset NIBR DRUG-seq U2OS MoA Box Gene Expression Profiles
Set type: drug perturbation
Association: gene-drug perturbation associations by differential expression of gene following drug perturbation
Measurement: gene expression by RNA-seq

Dose=1uM, (-)-Isolongifolol, UGT2B7 gene inhibitor targeting UGT2B7 (Novartis, 572865)

Increased expression (31):
- SCNN1A (sodium channel epithelial 1 subunit alpha)
- SERPINE1 (serpin family E member 1)
- MT2A (metallothionein 2A)
- MT1E (metallothionein 1E)
- RPL37A (ribosomal protein L37a)
- PPDPF (pancreatic progenitor cell differentiation and proliferation factor)
- CD300LB (CD300 molecule like family member b)
- IFI27L2 (interferon alpha inducible protein 27 like 2)
- FBXW5 (F-box and WD repeat domain containing 5)
- POLR2L (RNA polymerase II, I and III subunit L)
- GMPR (guanosine monophosphate reductase)
- RPLP2 (ribosomal protein lateral stalk subunit P2)
- RPL18 (ribosomal protein L18)
- PER1 (period circadian regulator 1)
- RPS5 (ribosomal protein S5)
- PHACTR3 (phosphatase and actin regulator 3)
- MYL2 (myosin light chain 2)
- SLC7A7 (solute carrier family 7 member 7)
- RPS18 (ribosomal protein S18)
- DDIT4 (DNA damage inducible transcript 4)
- SAA2 (serum amyloid A2)
- EIF4E2 (eukaryotic translation initiation factor 4E family member 2)
- BEX2 (brain expressed X-linked 2)
- ANLN (anillin, actin binding protein)
- CCT7 (chaperonin containing TCP1 subunit 7)
- PCBD1 (pterin-4 alpha-carbinolamine dehydratase 1)
- TPM2 (tropomyosin 2)
- UQCC2 (ubiquinol-cytochrome c reductase complex assembly factor 2)
- NNMT (nicotinamide N-methyltransferase)
- ELOB (elongin B)
- ROMO1 (reactive oxygen species modulator 1)

Decreased expression (18):
KRTAP2-3, PUM2, KLHL7, FUT8, TMEM127, S100A2, CNN1, HRNR, CALB2, BRCA1, WNK1, KRT17, STAT6, ZNF526, MAD2L1, CHRNB1, LAYN, LAMB3

Link: https://pubchem.ncbi.nlm.nih.gov/compound/572865
